# spectinomycin-4773

Organism: Homo sapiens
Source: Harmonizome dataset CMAP Signatures of Differentially Expressed Genes for Small Molecules
Set type: small molecule perturbation
Association: gene-small molecule associations by differential expression of gene following small molecule perturbation
Measurement: gene expression by microarray

Increased expression (100):
- A2M (alpha-2-macroglobulin)
- ABCC3 (ATP binding cassette subfamily C member 3)
- ACSL4 (acyl-CoA synthetase long chain family member 4)
- ADAM18 (ADAM metallopeptidase domain 18)
- ALDOAP2 (ALDOA pseudogene 2)
- ALDOB (aldolase, fructose-bisphosphate B)
- ANPEP (alanyl aminopeptidase, membrane)
- ATP1A2 (ATPase Na+/K+ transporting subunit alpha 2)
- AURKA (aurora kinase A)
- B3GNT4 (UDP-GlcNAc:betaGal beta-1,3-N-acetylglucosaminyltransferase 4)
- BMP2K (BMP2 inducible kinase)
- BTN3A1 (butyrophilin subfamily 3 member A1)
- CA9 (carbonic anhydrase 9)
- CACNG1 (calcium voltage-gated channel auxiliary subunit gamma 1)
- CBX8 (chromobox 8)
- CDC14B (cell division cycle 14B)
- CLDN17 (claudin 17)
- CLEC1A (C-type lectin domain family 1 member A)
- CNKSR2 (connector enhancer of kinase suppressor of Ras 2)
- CNPY4 (canopy FGF signaling regulator 4)
- COL11A1 (collagen type XI alpha 1 chain)
- COL1A1 (collagen type I alpha 1 chain)
- COX6A2 (cytochrome c oxidase subunit 6A2)
- CSHL1 (chorionic somatomammotropin hormone like 1)
- CXCR6 (C-X-C motif chemokine receptor 6)
- DAPK3 (death associated protein kinase 3)
- DOK1 (docking protein 1)
- EFNA3 (ephrin A3)
- EFS (embryonal Fyn-associated substrate)
- ELOA2 (elongin A2)
- EPB41L3 (erythrocyte membrane protein band 4.1 like 3)
- EXOC7 (exocyst complex component 7)
- FAAH (fatty acid amide hydrolase)
- FADS2 (fatty acid desaturase 2)
- FER (FER tyrosine kinase)
- FOSL2 (FOS like 2, AP-1 transcription factor subunit)
- FRMPD1 (FERM and PDZ domain containing 1)
- GPR143 (G protein-coupled receptor 143)
- GRM1 (glutamate metabotropic receptor 1)
- GSPT2 (G1 to S phase transition 2)
- H2BC15 (H2B clustered histone 15)
- HNRNPA3P1 (heterogeneous nuclear ribonucleoprotein A3 pseudogene 1)
- HOXA4 (homeobox A4)
- ICAM4 (intercellular adhesion molecule 4 (Landsteiner-Wiener blood group))
- IFFO1 (intermediate filament family orphan 1)
- IFT27 (intraflagellar transport 27)
- IGLV3-19 (immunoglobulin lambda variable 3-19)
- IKZF4 (IKAROS family zinc finger 4)
- KCNJ8 (potassium inwardly rectifying channel subfamily J member 8)
- KDM4B (lysine demethylase 4B)
- KHDRBS2 (KH RNA binding domain containing, signal transduction associated 2)
- LDLRAD4 (low density lipoprotein receptor class A domain containing 4)
- LIMS2 (LIM zinc finger domain containing 2)
- LRCH4 (leucine rich repeats and calponin homology domain containing 4)
- MAPK7 (mitogen-activated protein kinase 7)
- MED31 (mediator complex subunit 31)
- MRTFA (myocardin related transcription factor A)
- NBL1 (NBL1, DAN family BMP antagonist)
- NFKBIB (NFKB inhibitor beta)
- NOS1AP (nitric oxide synthase 1 adaptor protein)
- NXPH3 (neurexophilin 3)
- OTOF (otoferlin)
- PAIP2B (poly(A) binding protein interacting protein 2B)
- PARP3 (poly(ADP-ribose) polymerase family member 3)
- PBOV1 (prostate and breast cancer overexpressed 1)
- PBRM1 (polybromo 1)
- PEX3 (peroxisomal biogenesis factor 3)
- PHYHIP (phytanoyl-CoA 2-hydroxylase interacting protein)
- PIGC (phosphatidylinositol glycan anchor biosynthesis class C)
- PIP5K1A (phosphatidylinositol-4-phosphate 5-kinase type 1 alpha)
- PLEKHF1 (pleckstrin homology and FYVE domain containing 1)
- PLEKHG3 (pleckstrin homology and RhoGEF domain containing G3)
- PLEKHO2 (pleckstrin homology domain containing O2)
- PLTP (phospholipid transfer protein)
- PML (PML nuclear body scaffold)
- POU3F4 (POU class 3 homeobox 4)
- PTGER3 (prostaglandin E receptor 3)
- RAC2 (Rac family small GTPase 2)
- RIMBP2 (RIMS binding protein 2)
- RUNX1 (RUNX family transcription factor 1)
- S100A3 (S100 calcium binding protein A3)
- SCARB1 (scavenger receptor class B member 1)
- SCG2 (secretogranin II)
- SCN10A (sodium voltage-gated channel alpha subunit 10)
- SDHB (succinate dehydrogenase complex iron sulfur subunit B)
- SLAMF7 (SLAM family member 7)
- SLC12A4 (solute carrier family 12 member 4)
- SLC5A4 (solute carrier family 5 member 4)
- SYDE1 (synapse defective Rho GTPase activating protein 1)
- TAL1 (TAL bHLH transcription factor 1, erythroid differentiation factor)
- TCF12 (transcription factor 12)
- TMPRSS4 (transmembrane serine protease 4)
- TSC22D4 (TSC22 domain family member 4)
- TUBA4B (tubulin alpha 4b)
- UPK3B (uroplakin 3B)
- VAMP2 (vesicle associated membrane protein 2)
- VWA5A (von Willebrand factor A domain containing 5A)
- WHRN (whirlin)
- ZNF358 (zinc finger protein 358)
- ZNF407 (zinc finger protein 407)

Decreased expression (98):
ABCC6, ACTR8, ADORA2B, ARHGAP12, ARRB2, ASAP1, ASB9, ATP8B1, BBC3, BCL2L2, BRAF, BRIP1, BSG, C1orf56, CBX4, CCNL1, CDKL3, CLK1, DNAJC17, EIF2S3, EVPL, FGD6, FMO4, FUZ, GALNT14,
GATC, GINS4, GLB1L2, GLTP, GPHN, GPR87, GTF2H3, H1-3, H2AC14, H4C4, HAUS6, IL4R, INPP5K, IREB2, ITFG1, ITGA2, KDELR1, KLF7, LDAF1, LMNB1, MANBA, MUM1, MYO1E, NME6, NR1D2,
NUP62CL, OR7E156P, P2RX4, PEX26, PHACTR4, PIGB, PIK3CA, POLR1B, PPT2, PRODH, PSENEN, RANGRF, RARS1, REEP4, RFWD3, RFX7, RINT1, RMND1, SECISBP2, SETD6, SH3GLB2, SHCBP1, SIDT1, SLC26A2, SLC8B1,
SMG1, SNORA21, SPAG1, SPIDR, SYNE2, TAF12, TMEM230, TPTE, TRMU, UBXN8, USP27X, XYLT2, YIPF5, ZFP30, ZKSCAN3, ZNF12, ZNF124, ZNF254, ZNF430, ZNF562, ZNF652, ZNF7, ZNF721
